Oprelvekin DB00038 human GSE8762 sample 3297
Homo sapiens, Enrichr library Drug Perturbations from GEO

Study: GSE8762
Set type: genes differentially expressed after treatment with a drug or compound
Resource: http://www.ncbi.nlm.nih.gov/geo/

Up-regulated or higher (334):
ABCC3, ABLIM3, ACRBP, ADGRG1, ADHFE1, AGPAT1, AHSA2P, AKAP19, AKR1C3, ALOX12, AMY2B, ANKRD33B, ANKRD55, APOBEC3G, AQP10, ARHGAP6, ARL17B, ASAP2, ASF1A, ATL1, B3GAT1, BCL2A1, BEND2, BEX3, C12orf75,
C19orf33, C6orf62, CA2, CABP5, CAVIN2, CCL3, CCL4, CD226, CD46, CD9, CEMIP2, CENPK, CETP, CHRM3-AS2, CHST2, CIROZ, CISH, CLEC1B, CLEC2D, CLIC3, CLU, CMTM5, CMTM8, COX6B2, CTSA,
CTSK, CTSLP8, CTTN, CXCL2, CXCL5, CXCL8, DAB2, DACT1, DDX11, DDX11L2, DENND2D, DGKA, DHX15, DNAAF11, DRAM2, DRC7, DUSP28, DYNLL1, EGF, EHD3, EIF3CL, EIF4A2, ELOVL7, ENDOD1, EPHX2,
F13A1, FAXDC2, FCER2, FCGR3A, FCMR, FGFBP2, FHIT, FHL1, FKBP1B, FLI1, FLJ33544, FOLR3, G0S2, GADD45A, GCOM1, GET1, GFI1B, GNAZ, GNG11, GNG8, GOLGA8B, GP1BA, GP6, GP9, GPR171,
GPX4, GRAP2, GRB7, GTF2B, GTF2H2, GTSF1, GUCY1B1, GUSBP15, GZMB, H2AC13, H2AC6, H2AC8, H2BC10, H2BC12, H2BC12L, H2BC21, H2BC5, H2BC6, H2BC7, H2BC9, H3C10, HCP5, HEMGN, HES4, HEXIM2,
HNRNPA2B1, HOXB2, HSD17B7P2, HSPB1, ICAM2, IER3, IGHV3-23, IGHV4-59, IL15RA, IL1B, IL2RB, ILK, INAFM2, ITGA2B, ITGB3, ITK, KIF2A, KLRB1, KLRD1, KLRF1, LAIR2, LCMT1-AS2, LCN2, LDLRAP1, LGALS12,
LGALSL, LHFPL2, LINC00520, LINC00954, LINC01003, LINC02915, LOC100130938, LOC100131564, LOC100133862, LOC100190986, LOC100233156, LOC100286909, LOC100288656, LOC100289251, LOC100505956, LOC100506360, LOC100507025, LOC100507307, LOC100507492, LOC100510649, LOC284933, LOC374443, LOC440983, LOC642846, LONP2,
LRRC37A, LTBP1, LY6G5C, MAFIP, MARCHF2, MAX, MCUR1, MDS2, MEIS1, MEIS3P1, MEST, METTL3, MGLL, MIS12, MLH3, MLKL, MMD, MOB1B, MOSPD2, MPP1, MRNIP, MS4A14, MTURN, MYL6B, MYL9,
NAT8, NBPF14, NCOA4, NDUFAF3, NEAT1, NEXN, NFKBIA, NFKBIZ, NKG7, NPTN-IT1, NRGN, NSUN5, NT5M, NUP107, OGT, ORMDL1, OST4, OVOS2P, P2RX1, P2RY12, PARVB, PBX1, PDLIM1, PEAR1, PF4,
PF4V1, PGRMC1, PGS1, PHOX2A, PLA2G12A, PLEC, PLEKHF1, PLIN4, PLP2, PNP, POM121, PPBP, PPIF, PPP1R15A, PPP1R16A, PPT2, PPWD1, PRF1, PRKAR2B, PROS1, PRSS50, PTGDS, PTGS1, PVALB, PYCR2,
RAB27B, RAP1GAP2, RASSF5, RBM4B, RBPMS2, RBX1, RGS18, RPL23AP7, RPS4Y1, RRN3P2, RSRP1, SCN1B, SCT, SEC14L5, SELP, SENCR, SEPTIN5, SH2D1B, SH3BGRL2, SIRAL2, SLA2, SLC12A7, SLC38A2, SMAGP, SMG1P3,
SMOX, SMYD3, SNAP23, SNHG9, SNN, SNURF, SOD2, SPARC, SPATA20, SPON2, SRGN, SRSF2, SS18L1, STAP1, STX16, SWI5, TEKT4P2, TEKTL1, TGFB1I1, THBS1, TIMP1, TMEM140, TMEM185A, TMEM185AP1, TMEM243,
TMEM272, TMEM40, TMEM50A, TNF, TNFAIP3, TNFRSF10B, TNFSF4, TPM1, TRAPPC2, TRAT1, TRBC1, TRBV27, TREML1, TRMT13, TRPV4, TSPAN18, TSPAN33, TSPOAP1-AS1, TTC7B, TUBA4A, TUBB1, U2AF1L4, VCL, VIM, VMP1,
VPREB3, WASF3, ZFP36, ZNF12, ZNF185, ZNF542P, ZNF559, ZNF667-AS1, ZYX

Down-regulated or lower (266):
MSS51, GGTLC1, NRIP1, USP9Y, NUDT19, STAG3L2, GAGE1, RUBCNL, ZNF329, C15orf40, CD36, LYPLA1, HLX, ARB2A, LOC100133130, NCEH1, S100P, ZWINT, SNHG5, IGSF6, LY86, RPL7L1, PPIL1, SHPRH, GNG10,
UAP1, OLIG1, GAA, IL13RA1, SLC25A39, SUMF2, LYRM1, EBAG9, TYW3, FOS, GAGE12I, SLC39A11, PPIP5K2, A2M-AS1, GBP3, ANKRD36, WDR41, ZPR1, TMEM176A, KYAT3, PMS2P9, CRTAM, LSG1, SUMF1, RGPD2,
PNKP, MRPS35, NIBAN1, KCNK17, TCF4, SECISBP2L, SECTM1, MRPL48, SMS, SDF2L1, LOC646014, HAUS7, FDXACB1, CYB5R4, FOLR1, SEC11C, NKAP, ISOC1, GAGE12C, NT5DC1, IPCEF1, PMVK, GPN1, FOSB, RTN1,
FCGR1CP, RNF20, CXCL10, ALAS2, ISG15, TSPAN5, ZBED1, ST6GALNAC6, HLA-DQA1, GAGE8, EOMES, LTF, RNF10, GBE1, PRXL2C, ASGR2, DDT, TDRD9, DENND1A, SHTN1, UBE2E2, LY96, ABCA7, GBA1LP, LOC100506935,
GSKIP, SMCO4, SPCS3, ANKRD36B, SND1-IT1, PDF, RPAP3, IMPA2, JCHAIN, DPYSL2, IGFLR1, PROK2, AMFR, SHLD2, ANKRD20A9P, AP5B1, RRAGD, SLU7, ARRDC3, C1QA, LILRA4, PMAIP1, ACBD3, PRKXP1, LOC100131662,
LOC100505656, KIR3DS1, LOC100287497, TOMM40L, BPI, LOC729218, NIPSNAP2, DEFA3, TLR7, ATOX1, PRR5, TXLNGY, ADAP2, NKAPP1, CLC, EPB42, CWC27, UBLCP1, NUAK2, EIF4EBP1, HERC5, HLA-DRB4, PGM1, RCN1, WDR11,
CACNA2D3, IGLL3P, RPS26, POU2AF1, PTTG1, TMEM176B, TLR8, ERAP2, IL3RA, SF3A2, RASA4, NOP14, EBPL, UBP1, SETP4, HBG2, AIM2, NLRP2, MARCKS, WAC-AS1, ANKRD22, LOC100510581, HBM, MIMS2, PALM2AKAP2,
USP32P2, PDSS2, GPAT3, OSBPL8, BTBD18, KLRC4, LINC00537, TMEM268, BLNK, TMEM203, PDK4, WDR43, SLC61A1, LOC100506312, TXNDC5, UPRT, LY75, PLAGL1, LRRN3, FAHD1, ZNF410, PLA2G7, LMNB1, ADNP2, BST2,
GPR34, RPS16P5, USP39, CYSTM1, WLS, LOC100506395, TNFRSF13B, TCEAL4, CMPK2, SERPING1, UBE2J1, TOE1, TENT5C, PSMG3, PRR11, YEATS4, HCAR3, YARS1, TNFRSF17, IFIT3, PRAM1, LOC100272216, HPSE, CFAP36, MIR663AHG,
NTPCR, LTN1, GAGE2D, MYOM2, ARL4A, RBP7, ALDH1A1, KBTBD7, ZHX2, HBD, COL9A3, ECSIT, EGR2, FCGR1BP, GALNT11, BPGM, SLC35E2A, LOC285835, MTDH, KIR2DS5, TIGD3, GPN3, NOC4L, BASP1, CSTA,
GDPD5, WARS1, NSUN6, GBP5, CNNM3, RDH14, ZBED6, RBBP8, NELFB, AHSP, LOC100510525, LYSET, DCXR, CD8A, RSAD2, ADAT1
